Organism: Homo sapiens
Source: Enrichr library LINCS L1000 Chem Pert
Set type: genes differentially expressed after treatment with a drug or compound
Resource: https://clue.io/

Up-regulated or higher (65):
AASS AICDA AKIRIN2-AS1 AKR1A1 ALDOB AMACR AMDHD2 AMZ2 ANK1 AP2S1 APBB2 APEH APOB APOM AQP1 ARHGAP25 ATP5F1C ATP6V1C1 B3GALT1 BAG4 BHLHE40 BNC2 C6orf62 CALM3 CASP10
CASP6 CD81 CD84 CDH15 CDHR1 CENPN CGGBP1 CLDN7 CLN3 DHPS DMAC2L DPYSL3 ELAC2 EP300 ERAP1 ERGIC3 ERLIN1 ESR1 FOXG1 GARRE1 GBE1 GLI2 HCG4B HEG1 INVS
KIRREL1 LOXL1 LYRM1 PNMA2 PTK2B REEP5 RNF34 SH3BP5 SYNGR3 TLCD3A TMEM258 TWF2 UBE2C UBQLN2 USP14

Down-regulated or lower (57):
- ATXN2L (ataxin 2 like)
- PPP1R7 (protein phosphatase 1 regulatory subunit 7)
- IL17RC (interleukin 17 receptor C)
- CMPK1 (cytidine/uridine monophosphate kinase 1)
- HBB (hemoglobin subunit beta)
- GNAO1 (G protein subunit alpha o1)
- ATP5ME (ATP synthase membrane subunit e)
- SGF29 (SAGA complex associated factor 29)
- PHC1 (polyhomeotic homolog 1)
- CDK1 (cyclin dependent kinase 1)
- CALCRL (calcitonin receptor like receptor)
- ZNF862 (zinc finger protein 862)
- ARHGAP33 (Rho GTPase activating protein 33)
- ABR (ABR activator of RhoGEF and GTPase)
- PPP4C (protein phosphatase 4 catalytic subunit)
- ZNF821 (zinc finger protein 821)
- CPSF7 (cleavage and polyadenylation specific factor 7)
- BEX4 (brain expressed X-linked 4)
- GABRA6 (gamma-aminobutyric acid type A receptor subunit alpha6)
- RFC2 (replication factor C subunit 2)
- KCNQ2 (potassium voltage-gated channel subfamily Q member 2)
- COL4A3 (collagen type IV alpha 3 chain)
- KLHL27 (kelch like family member 27)
- ATP6V1D (ATPase H+ transporting V1 subunit D)
- RASA1 (RAS p21 protein activator 1)
- IL22RA1 (interleukin 22 receptor subunit alpha 1)
- ACRV1 (acrosomal vesicle protein 1)
- CLCNKB (chloride voltage-gated channel Kb)
- NRIP3 (nuclear receptor interacting protein 3)
- DOCK9 (dedicator of cytokinesis 9)
- CHML (CHM like Rab escort protein)
- NPM1 (nucleophosmin 1)
- IPPK (inositol-pentakisphosphate 2-kinase)
- DTX2 (deltex E3 ubiquitin ligase 2)
- ARMH3 (armadillo like helical domain containing 3)
- EIF5A (eukaryotic translation initiation factor 5A)
- IL1R1 (interleukin 1 receptor type 1)
- NR4A3 (nuclear receptor subfamily 4 group A member 3)
- CD164 (CD164 molecule)
- BTBD7 (BTB domain containing 7)
- MPZL1 (myelin protein zero like 1)
- APOA1 (apolipoprotein A1)
- ITGBL1 (integrin subunit beta like 1)
- NUMA1 (nuclear mitotic apparatus protein 1)
- LGR5 (leucine rich repeat containing G protein-coupled receptor 5)
- NRSN2 (neurensin 2)
- ATP5PF (ATP synthase peripheral stalk subunit F6)
- APBB2 (amyloid beta precursor protein binding family B member 2)
- NFIB (nuclear factor I B)
- TRAM2 (translocation associated membrane protein 2)
- CCNC (cyclin C)
- B4GALT3 (beta-1,4-galactosyltransferase 3)
- PLXNB2 (plexin B2)
- CDKL3 (cyclin dependent kinase like 3)
- KAT2B (lysine acetyltransferase 2B)
- AP1S2 (adaptor related protein complex 1 subunit sigma 2)
- RABEPK (Rab9 effector protein with kelch motifs)

Gene list: CPC006 MCF7 6H-BRD-K94325918-10.0
